Gene set: Acitretin
Species: Homo sapiens
Database: Enrichr library Proteomics Drug Atlas 2023
Set type: proteins whose abundance changes after treatment with a compound
Resource: https://www.nature.com/articles/s41587-022-01539-0

Up-regulated or higher (146):
CCNF LRP1 GGT1 LTO1 TPM4 EPB41L1 CIAO2B ALG8 ARHGEF40 KLK6 HSH2D SLC1A3 IRAK2 FZD1 CYP24A1 SGMS1 GNPAT COX19 DECR2 STMN3 GNB5 POMP TIAM1 TINAGL1 PECR
PFKFB1 PLOD2 METAP1D CXXC5 PHLPP1 SYTL3 ATP5PF PHYH SPRTN ALPK3 NRIP1 CCDC9B RETSAT PPP1CC VIM TRIM29 ZNF483 GATC WNT16 YAP1 BANF1 PEA15 SAMD9 CNTNAP3 SON
BLOC1S5 FLCN YDJC S100A5 KLHL22 WSB2 STEAP2 SCLT1 RNF181 MYO15A JPT1 SERAC1 DEPTOR SLC1A1 RASSF2 CHPF ADRM1 SEMG2 PRKD1 SLC29A2 NDEL1 PPP1R2 PEX19 DHRS3 SLC25A16
ZNF91 CYB5A PEX5 NENF FDX1 FAM174A ADIPOR1 PLEK SLC66A2 COA4 PDRG1 NOVA2 LTBP3 DBI FLNB IQCJ-SCHIP1 TMEM135 SMIM12 MDK FN1 TIMM8B AGFG2 ELF3 BLOC1S4 ANKS3
ADIRF ATP9A IGFBP6 ABHD18 CDK2AP1 TMEM248 LMO4 MXRA7 HNRNPU KDM3A TMEM87B ALDH1A1 SRI PROS1 SCNN1A PFDN1 ERH ECM1 FGFR1 HAS3 FAR1 DAPK2 COA6 BHMT TMEM132A
PIGH ZNF263 KRTCAP3 RGPD8 UBQLN2 PRELID3B TOX2 PRR3 RBM41 USF1 ANGPTL4 SMAD3 ERI1 RPE MISP3 PRR36 NUS1 PTPDC1 DHRS1 SCD VAV1

Down-regulated or lower (147):
UNC13D, ZBTB8A, VGF, SRXN1, NAA38, SGSH, IFI35, TEP1, MYH4, ONECUT3, EIF2B4, SERPINE1, FAM241A, ADARB1, CLTCL1, BPGM, ZNF567, GRID1, FBP2, HOXB9, FSTL1, SIDT2, BAIAP3, SNPH, SLC19A2,
TGFB1, SET, TOR1AIP2, NT5E, TUBD1, KDELR3, SNAP91, DOHH, TRAF3, TSPAN33, ZIC5, PAH, TNFAIP1, ZNF219, SYN1, ABHD17C, PRKAA2, BCOR, TNNC2, NIPA1, NDFIP1, TNNI3K, PHF1, ARID3B, GSTM4,
MYH3, DEAF1, ELMO1, SP140, SLC12A4, GAS6, TMEM184B, PIWIL2, TPM1, HSPBAP1, CHTF8, INHBA, TTC39A, TMEM222, ANKRD36, MON1A, MAP1LC3B2, TAF11, TMEM192, GJC1, TCF7, ACSL6, MRPL35, ITGB1, ZNF791,
CNPY2, CD58, DUSP4, PPP2R3A, TM7SF3, ZNF696, MAGEA6, HBS1L, RNF6, PPFIBP1, SFXN3, ATE1, SH2D5, GPR180, CRIP1, SERINC1, STARD9, ZNF669, TMBIM6, CALU, SLC2A3, TMX2, SLC35B1, CCDC150, FAM20C,
ABHD2, FTL, ANKH, KCTD6, XBP1, RAB27B, SHANK3, ITPRIPL2, GFOD1, RMI2, CYBC1, KMT5B, HSPA1L, PREX1, ELF4, MFGE8, ZCCHC10, ANKRD44, TRIAP1, MRPL57, DNAJB9, B4GALT5, LIN7A, DES, ZNF561,
ATP2A1, EPHA4, ARAP2, CRABP2, MCL1, SESN2, ZFP62, PYGM, SDF2, NDUFA11, BRD9, NDUFAF6, GPR108, CYBRD1, HIVEP1, KSR2, ACTL8, RPAIN, IFRD1, TIGD5, NR4A2, PLPP6
